Organism: Homo sapiens
Source: Enrichr library LINCS L1000 Chem Pert
Set type: genes differentially expressed after treatment with a drug or compound
Resource: https://clue.io/

Up-regulated or higher (80):
- ABCA5 (ATP binding cassette subfamily A member 5)
- ACO2 (aconitase 2)
- ADAM11 (ADAM metallopeptidase domain 11)
- ADSL (adenylosuccinate lyase)
- AGK (acylglycerol kinase)
- AICDA (activation induced cytidine deaminase)
- AK2 (adenylate kinase 2)
- APOBEC3G (apolipoprotein B mRNA editing enzyme catalytic subunit 3G)
- ARHGAP25 (Rho GTPase activating protein 25)
- ARID5B (AT-rich interaction domain 5B)
- ATP2B2 (ATPase plasma membrane Ca2+ transporting 2)
- BMP10 (bone morphogenetic protein 10)
- BOP1 (BOP1 ribosomal biogenesis factor)
- C1orf35 (chromosome 1 open reading frame 35)
- CALM3 (calmodulin 3)
- CALU (calumenin)
- CAPN10 (calpain 10)
- CAPRIN1 (cell cycle associated protein 1)
- CASP1 (caspase 1)
- CAST (calpastatin)
- CCKAR (cholecystokinin A receptor)
- CCNF (cyclin F)
- CCR9 (C-C motif chemokine receptor 9)
- CEP76 (centrosomal protein 76)
- CLDN15 (claudin 15)
- CLDN7 (claudin 7)
- CMKLR1 (chemerin chemokine-like receptor 1)
- CPN2 (carboxypeptidase N subunit 2)
- CRBN (cereblon)
- CREB1 (cAMP responsive element binding protein 1)
- CYLD (CYLD lysine 63 deubiquitinase)
- DCHS2 (dachsous cadherin-related 2)
- DCTD (dCMP deaminase)
- DCUN1D4 (defective in cullin neddylation 1 domain containing 4)
- DEXI (Dexi homolog)
- DNAI2 (dynein axonemal intermediate chain 2)
- DPYD (dihydropyrimidine dehydrogenase)
- DST (dystonin)
- DYSF (dysferlin)
- EHMT1 (euchromatic histone lysine methyltransferase 1)
- EPHX2 (epoxide hydrolase 2)
- EPOR (erythropoietin receptor)
- ERAP1 (endoplasmic reticulum aminopeptidase 1)
- ERG28 (ergosterol biosynthesis 28 homolog)
- FDFT1 (farnesyl-diphosphate farnesyltransferase 1)
- FLJ42627 (uncharacterized LOC645644)
- GNL3L (G protein nucleolar 3 like)
- GPR137 (G protein-coupled receptor 137)
- GYS1 (glycogen synthase 1)
- HDC (histidine decarboxylase)
- HIGD1A (HIG1 hypoxia inducible domain family member 1A)
- HIGD1B (HIG1 hypoxia inducible domain family member 1B)
- HK1 (hexokinase 1)
- HSPG2 (heparan sulfate proteoglycan 2)
- HTATSF1 (HIV-1 Tat specific factor 1)
- IGHM (immunoglobulin heavy constant mu)
- LOXL1 (lysyl oxidase like 1)
- MAP2K5 (mitogen-activated protein kinase kinase 5)
- MELK (maternal embryonic leucine zipper kinase)
- MINDY3 (MINDY lysine 48 deubiquitinase 3)
- MVB12B (multivesicular body subunit 12B)
- OXA1L (OXA1L mitochondrial inner membrane insertase)
- PKP3 (plakophilin 3)
- PLCE1 (phospholipase C epsilon 1)
- PLXNA1 (plexin A1)
- PRB1 (proline rich protein BstNI subfamily 1)
- PTK2B (protein tyrosine kinase 2 beta)
- RAB4A (RAB4A, member RAS oncogene family)
- RAC2 (Rac family small GTPase 2)
- RAD50 (RAD50 double strand break repair protein)
- REEP5 (receptor accessory protein 5)
- RHOV (ras homolog family member V)
- SH3BP5 (SH3 domain binding protein 5)
- SMC1A (structural maintenance of chromosomes 1A)
- SMNDC1 (survival motor neuron domain containing 1)
- SPACA9 (sperm acrosome associated 9)
- SYNE2 (spectrin repeat containing nuclear envelope protein 2)
- TSPAN3 (tetraspanin 3)
- XPNPEP2 (X-prolyl aminopeptidase 2)
- ZWINT (ZW10 interacting kinetochore protein)

Down-regulated or lower (56):
HFE ATP8B2 ASB4 CNOT3 IGFBP1 AVEN AAGAB GABBR1 NRTN IFI44L LRCH1 LDAH CLEC1B GRID2 CDK5RAP3 PHC1 ALDH9A1 TXNRD1 KIAA0319L WDR83OS ECPAS CYP2W1 TOX4 PSORS1C2 SRCAP
WIPF2 NRSN2 SLC27A3 CPOX CSF2RA KCTD14 CNOT8 EIF5B ALDOA RRN3 LIPT1 LEPR CD55 CDC14A CTDSP1 PIN1P1 CCDC91 KLK13 BPESC1 XK DNAJA2 BMAL1 CDH2 RAB11FIP2 PTPN22
LST1 BCL2A1 CTDP1 DNASE2 ASAP3 CLEC2B

Set: CPC018 MCF7 6H-triciribine-10.0
